CPC013 HCC515 6H-BRD-K16057611-10.0
Homo sapiens, Enrichr library LINCS L1000 Chem Pert

Set type: genes differentially expressed after treatment with a drug or compound
Resource: https://clue.io/

Up-regulated or higher (42):
- PPP1R17 (protein phosphatase 1 regulatory subunit 17)
- DHRS12 (dehydrogenase/reductase 12)
- EPS8 (EGFR pathway substrate 8, signaling adaptor)
- BEND5 (BEN domain containing 5)
- HGF (hepatocyte growth factor)
- ATP6V0C (ATPase H+ transporting V0 subunit c)
- FANCI (FA complementation group I)
- CCNH (cyclin H)
- ATXN7L1 (ataxin 7 like 1)
- CLCA2 (chloride channel accessory 2)
- CALM1 (calmodulin 1)
- GREM2 (gremlin 2, DAN family BMP antagonist)
- BABAM2 (BRISC and BRCA1 A complex member 2)
- UTP25 (UTP25 small subunit processome component)
- SNHG20 (small nucleolar RNA host gene 20)
- GADD45B (growth arrest and DNA damage inducible beta)
- MAOB (monoamine oxidase B)
- P4HA2 (prolyl 4-hydroxylase subunit alpha 2)
- PRY (PTPN13 like Y-linked)
- CDK1 (cyclin dependent kinase 1)
- AURKA (aurora kinase A)
- BLNK (B cell linker)
- PMP22 (peripheral myelin protein 22)
- BLOC1S1 (biogenesis of lysosomal organelles complex 1 subunit 1)
- GNAI3 (G protein subunit alpha i3)
- CEACAM3 (CEA cell adhesion molecule 3)
- TNFRSF4 (TNF receptor superfamily member 4)
- NPBWR2 (neuropeptides B and W receptor 2)
- KDSR (3-ketodihydrosphingosine reductase)
- KAT7 (lysine acetyltransferase 7)
- CTRB2 (chymotrypsinogen B2)
- MELK (maternal embryonic leucine zipper kinase)
- ERG (ETS transcription factor ERG)
- ARTN (artemin)
- B4GALT1 (beta-1,4-galactosyltransferase 1)
- INTS3 (integrator complex subunit 3)
- HLA-DRA (major histocompatibility complex, class II, DR alpha)
- IGHM (immunoglobulin heavy constant mu)
- HRH3 (histamine receptor H3)
- HESX1 (HESX homeobox 1)
- DDR1 (discoidin domain receptor tyrosine kinase 1)
- KDELR2 (KDEL endoplasmic reticulum protein retention receptor 2)

Down-regulated or lower (53):
- HSPG2 (heparan sulfate proteoglycan 2)
- INTS9 (integrator complex subunit 9)
- BNIP3 (BCL2 interacting protein 3)
- PTPRJ (protein tyrosine phosphatase receptor type J)
- ZWILCH (zwilch kinetochore protein)
- CASP1 (caspase 1)
- BTD (biotinidase)
- COPS7B (COP9 signalosome subunit 7B)
- TM4SF1 (transmembrane 4 L six family member 1)
- CILP (cartilage intermediate layer protein)
- COQ6 (coenzyme Q6, monooxygenase)
- DTNB (dystrobrevin beta)
- P2RY14 (purinergic receptor P2Y14)
- ZFAND5 (zinc finger AN1-type containing 5)
- RBCK1 (RANBP2-type and C3HC4-type zinc finger containing 1)
- COL4A3 (collagen type IV alpha 3 chain)
- CXCR5 (C-X-C motif chemokine receptor 5)
- KLHL22 (kelch like family member 22)
- LINC00312 (long independently transcribed non-coding RNA 312)
- P2RY2 (purinergic receptor P2Y2)
- LMO4 (LIM domain only 4)
- NPR2 (natriuretic peptide receptor 2)
- RELB (RELB proto-oncogene, NF-kB subunit)
- CYP51A1 (cytochrome P450 family 51 subfamily A member 1)
- PRDM5 (PR/SET domain 5)
- HLA-DRA (major histocompatibility complex, class II, DR alpha)
- AFF1 (ALF transcription elongation factor 1)
- ZSCAN18 (zinc finger and SCAN domain containing 18)
- ALDOA (aldolase, fructose-bisphosphate A)
- CLEC1B (C-type lectin domain family 1 member B)
- KLK13 (kallikrein related peptidase 13)
- ARHGAP28 (Rho GTPase activating protein 28)
- LPAR2 (lysophosphatidic acid receptor 2)
- NRP1 (neuropilin 1)
- JAG2 (jagged canonical Notch ligand 2)
- MECP2 (methyl-CpG binding protein 2)
- ZSCAN2 (zinc finger and SCAN domain containing 2)
- IFT81 (intraflagellar transport 81)
- ASAP2 (ArfGAP with SH3 domain, ankyrin repeat and PH domain 2)
- FOXM1 (forkhead box M1)
- HUS1 (HUS1 checkpoint clamp component)
- PDIA5 (protein disulfide isomerase family A member 5)
- APMAP (adipocyte plasma membrane associated protein)
- JMJD7 (jumonji domain containing 7)
- BATF (basic leucine zipper ATF-like transcription factor)
- CDC14B (cell division cycle 14B)
- INPP5D (inositol polyphosphate-5-phosphatase D)
- TMEM230 (transmembrane protein 230)
- PTPN2 (protein tyrosine phosphatase non-receptor type 2)
- CDC42 (cell division cycle 42)
- HUNK (hormonally up-regulated Neu-associated kinase)
- B9D2 (B9 domain containing 2)
- TCFL5 (transcription factor like 5)
